Organism: Homo sapiens
Source: Enrichr library LINCS L1000 Chem Pert Consensus Sigs
Set type: genes differentially expressed after treatment with a drug or compound
Resource: https://maayanlab.cloud/sigcom-lincs/#/Download

Up-regulated or higher (248):
AADAC, ABCB1, ABCG2, ACAT1, ACAT2, ACOX2, ADGRG2, ADH5, AFF1, AKR7A2, AP3S1, ARF6, ARG2, ARMCX6, ATP5F1C, ATP6V1D, ATP8B4, AZGP1, BBOX1, BCAP29, BCHE, BEX3, CA2, CCL5, CCL8,
CD164, CD70, CDC20, CDC42SE1, CFD, CHMP4A, CKAP2, CKB, CKS1B, CKS2, CLDND1, CLEC11A, COBL, COL4A5, COL4A6, COX6A2, CPS1, CREM, CRIP1, CRYAB, CRYBG3, CXCL10, CXCL12, CXCL9, CYB561,
CYP1A2, DCXR, DDX3Y, DEFB1, DHRS2, DIO1, DIO2, DKK4, DNAJC12, EAPP, EBP, EFNA1, EIF1AY, EPCAM, ERVMER34-1, ESD, ESR1, ESRP1, ETF1, FABP6, FASTKD5, FBN2, FCGBP, FGB, FHL2,
FLT3, FOSL2, FZD5, GAS1, GCH1, GDI2, GINS1, GLA, GMFB, GPX3, HAL, HAMP, HEBP2, HGD, HHEX, HMG20B, HMGB3, HSPA14, HSPA2, IER3IP1, IL15, IRS2, ISG20, ITM2C, KDM5D,
KIT, KLHDC2, KRT18, KRT19, KRT8, LAMB1, LDOC1, LIN7A, LMCD1, LSM3, MAGEA1, MAGEA12, MAGEA3, MAGEA6, MAGED2, MALT1, MAPRE1, MFAP5, MGST3, MLPH, MMP11, MMP16, MRPL18, MRPL57, MS4A3,
MT1E, MT1F, MT1G, MT1H, MT1HL1, MT1M, MT1X, MT2A, MUC16, MUC5B, MX2, MZT2A, NFKB2, NID2, NME4, NNMT, NRIP3, NUDT15, NXT2, OAS2, OLFML3, PAK6, PAPPA, PBX1, PCK1,
PCLAF, PCNA, PDE4D, PDE8B, PDGFRL, PFDN5, PLCB1, PLK1, PLOD3, PLP1, PLP2, POMP, PPFIBP1, PPP3CA, PSMC6, PTER, PTGER3, PTH2R, PTS, PTTG1, PUF60, PYROXD1, QDPR, RAB13, RAB27A,
RBKS, RFC5, RNASE2, RPH3AL, RPP14, RPS4Y1, RUNX3, SCGB1D2, SCGB2A2, SELENBP1, SELENOP, SERPINB9, SERPINH1, SETMAR, SEZ6L2, SFRP1, SIK1, SINHCAF, SKP1, SLC1A1, SLC24A3, SLC27A2, SLC2A3, SLC2A5, SLC38A1,
SLC38A2, SLC39A14, SNRNP25, SNX4, SNX7, SPOCK1, SSX1, ST3GAL6, STXBP2, SYNGR3, SYNM, TAB2, TAF9B, TCIM, TENT5A, TFAP2C, TFB2M, TFF1, TFF3, TGFBR3, TMEM135, TMX4, TNFRSF10B, TNNT1, TOPBP1,
TPBG, TPM4, TRIM22, TRIM38, TRPM4, TSEN2, TSPAN13, TXNDC9, TXNL1, UBA6, UBE2B, UBE2D3, USP9Y, VAMP8, VAPB, WASHC4, WT1, XPO7, ZBED2, ZG16, ZMYM2, ZNF410, ZNF544

Down-regulated or lower (244):
JAG1, CTSS, TXN, RTN4, LCN2, CLEC2B, MEIS2, LHFPL6, KRT17, MET, IARS2, SLC4A4, ASAP2, KCTD12, AGAP1, CHI3L2, DNAJA3, ADH1B, PRPF19, UBB, GNB1, ENAH, IQCE, TSPAN8, SFRP4,
S100A7, ALDH1A3, COMP, WFDC1, RHOB, MMP3, PDGFRA, PTGIS, FGL2, LGR5, CORO2B, CASK, PRR7, RGL1, RPRD2, CEACAM6, MTUS1, CXCL1, SRPK2, PRKAR1A, FAM120A, DDR2, CBX1, PSD3, WNT5B,
CYP27A1, HSPA1A, TRAF5, RUBCN, MCOLN1, PDZK1IP1, SYNPO, UCHL1, LPXN, LAMP3, CHEK2, CDK6, TRPV2, EPHA2, PLBD1, PCDH9, CNN3, KPNB1, ZNF423, SOX9, EPS8, ELN, RNF167, CRISP3, CRIM1,
CCN5, OLFM4, SPINK1, CLEC3B, SYNJ2, MRPS16, MMP9, DGKZ, CYP1B1, EPHB2, MYH11, ENG, ACSL5, TM4SF1, GIMAP6, DLC1, SGK1, WLS, EPB41L2, MAPRE2, CTNS, EREG, WSB1, IGFBP5, PLXNA1,
SERPINB5, EFEMP1, ARL4C, CHST2, FOSB, SCRN1, C7, EZH1, RAD23B, GRIA2, LEF1, KLF2, LY96, CLEC10A, LAMB3, CSF2RB, PPIB, TCTN1, RBM34, GTF2H4, CASKIN2, TLR4, ZIC1, DKK1, SLC35E2B,
CYBB, ALDH1A2, PTGS2, RBP4, ATP1A2, APPBP2, PICALM, ACKR3, PALMD, GAREM1, RCBTB2, VWF, SMC1A, FBXO21, NCK1, MAFB, CXCL6, TUBA4A, KANK1, LCK, GLUL, CNNM3, ZDHHC6, NBPF10, EMP1,
RTN1, TRIB2, TPPP3, S100A2, HMGA1, SUPV3L1, ABLIM1, STK39, BRD4, ARHGEF9, ENC1, CDK5R1, FBLN1, C5AR1, STX1A, P2RX5, NINJ2, CLEC4A, SCGB1A1, KLF4, HIP1, IFI30, VPS28, AQP3, SEMA3C,
ITGBL1, CLIP3, CEACAM5, TOMM34, IL7R, SERPINA1, IL13RA2, CD1E, CADM1, GPC3, SLPI, ZBTB18, CST6, TNFAIP2, SERPINE2, OSBPL3, LYPD3, FBXL18, EIF2S3, UBE2D1, LIMCH1, NACC2, SFTPC, HSPA8, C1R,
KAZN, AKAP12, G0S2, PLPP3, SAT1, STS, PAPSS2, CLEC7A, SQLE, SYT11, ADCY1, MMP7, GSTT1, FCGR3B, ARPP21, PLAAT3, REPIN1, SPRY2, FGR, RRAGD, HAPLN1, TBXAS1, TKT, GLS, PI3,
ZNF160, SLIT2, VOPP1, AHR, RUFY1, ASAP1, FAM171A1, SEC14L1, CPB1, EPHA3, TUBB2B, F12, PUDP, MGP, CD1B, ACP5, RNASE1, DDAH1, TGFA

Gene set: Sulfamerazine
